Set: CPC006 NCIH2073 6H-quinacrine dihydrochloride dihydrate-10.0
Species: Homo sapiens
Database: Enrichr library LINCS L1000 Chem Pert
Set type: genes differentially expressed after treatment with a drug or compound
Resource: https://clue.io/

Up-regulated or higher (109):
ZNF862, COX7C, GUCY1B2, TGFB1, C2orf72, BAZ2A, ADCYAP1, CCKBR, ZNF91, ANKRA2, KLHL26, CLCN7, EGFR, GM2A, ATP6V1F, ATXN2L, CA4, ACTB, ALPG, NPR2, WASHC3, ADAMTS7, DSG2, DDIT4, STK10,
CACNA1D, BMP3, PAGR1, ZNF821, BTN2A2, ESR1, ARL6IP4, HTATSF1, HEXB, CA5BP1, NPHS1, KIF5C, ASAP2, DNAH3, ICAM3, ZNF83, PNLIPRP2, DKK3, HES1, SERPINA6, ADGRL4, NFKBIA, C6orf62, FAM114A2, NPRL3,
CPA2, NRF1, ECH1, ARHGAP35, APOE, ADAM10, ANGPTL2, CCNA2, IFT81, ANXA11, CYP2A7, CFH, CLEC10A, HCG4B, GCFC2, IREB2, CD3G, NPHS2, CNOT1, CYP2J2, ARMC6, CLDND1, DAP, MAT2A, EDNRA,
IGSF3, DTNB, HDAC6, THAP12, GYS1, KAZN, TAOK1, CNPPD1, CDK16, KCNF1, ITGA2B, ALOX5AP, SQOR, KIF18B, DNAJC24, ATP6V0A1, ALX3, FOXJ3, GYPA, EIF3B, AICDA, NOP14-AS1, CTTN, CDKN2A, NUDT21,
CUL4B, MVB12B, ENTPD4, VCAM1, NAXD, TUBB6, CD40, CACNB2, ATG12

Down-regulated or lower (74):
- ABHD2 (abhydrolase domain containing 2, acylglycerol lipase)
- ACAA1 (acetyl-CoA acyltransferase 1)
- ADM (adrenomedullin)
- AKAP13 (A-kinase anchoring protein 13)
- AP1M2 (adaptor related protein complex 1 subunit mu 2)
- APOBEC3G (apolipoprotein B mRNA editing enzyme catalytic subunit 3G)
- ARAP2 (ArfGAP with RhoGAP domain, ankyrin repeat and PH domain 2)
- ARIH2 (ariadne RBR E3 ubiquitin protein ligase 2)
- B3GALT1 (beta-1,3-galactosyltransferase 1)
- CACNA1I (calcium voltage-gated channel subunit alpha1 I)
- CASKIN2 (CASK interacting protein 2)
- CCL5 (C-C motif chemokine ligand 5)
- CD81 (CD81 molecule)
- CENPS (centromere protein S)
- CHD3 (chromodomain helicase DNA binding protein 3)
- CLN3 (CLN3 lysosomal/endosomal transmembrane protein, battenin)
- CORO1A (coronin 1A)
- CREBBP (CREB binding lysine acetyltransferase)
- CREBL2 (cAMP responsive element binding protein like 2)
- CRYGB (crystallin gamma B)
- DDO (D-aspartate oxidase)
- DDR1 (discoidin domain receptor tyrosine kinase 1)
- DEDD (death effector domain containing)
- DEPTOR (DEP domain containing MTOR interacting protein)
- DICER1 (dicer 1, ribonuclease III)
- DLGAP1 (DLG associated protein 1)
- DSP (desmoplakin)
- DYNC2LI1 (dynein cytoplasmic 2 light intermediate chain 1)
- EDA (ectodysplasin A)
- EHMT1 (euchromatic histone lysine methyltransferase 1)
- ELF5 (E74 like ETS transcription factor 5)
- ELK4 (ETS transcription factor ELK4)
- EML3 (EMAP like 3)
- ERAP1 (endoplasmic reticulum aminopeptidase 1)
- EYA2 (EYA transcriptional coactivator and phosphatase 2)
- FBXO11 (F-box protein 11)
- FXYD7 (FXYD domain containing ion transport regulator 7)
- GDI2 (GDP dissociation inhibitor 2)
- GFPT1 (glutamine--fructose-6-phosphate transaminase 1)
- GNPDA1 (glucosamine-6-phosphate deaminase 1)
- GOLGB1 (golgin B1)
- GPR135 (G protein-coupled receptor 135)
- IDH2 (isocitrate dehydrogenase (NADP(+)) 2)
- IL17RC (interleukin 17 receptor C)
- INPP1 (inositol polyphosphate-1-phosphatase)
- JUN (Jun proto-oncogene, AP-1 transcription factor subunit)
- KIF14 (kinesin family member 14)
- LITAF (lipopolysaccharide induced TNF factor)
- LMF2 (lipase maturation factor 2)
- MELK (maternal embryonic leucine zipper kinase)
- NPAS2 (neuronal PAS domain protein 2)
- NRAS (NRAS proto-oncogene, GTPase)
- NRP2 (neuropilin 2)
- PGRMC1 (progesterone receptor membrane component 1)
- PIN1 (peptidylprolyl cis/trans isomerase, NIMA-interacting 1)
- PIP4K2A (phosphatidylinositol-5-phosphate 4-kinase type 2 alpha)
- PPP1R14B (protein phosphatase 1 regulatory inhibitor subunit 14B)
- PRDX6 (peroxiredoxin 6)
- QKI (QKI, KH domain containing RNA binding)
- RAB11FIP2 (RAB11 family interacting protein 2)
- RFC2 (replication factor C subunit 2)
- SCARB1 (scavenger receptor class B member 1)
- SLF2 (SMC5/6 complex localization factor 2)
- SP110 (SP110 nuclear body protein)
- TADA3 (transcriptional adaptor 3)
- TDP2 (tyrosyl-DNA phosphodiesterase 2)
- TMEM109 (transmembrane protein 109)
- TNFRSF4 (TNF receptor superfamily member 4)
- TRAM2 (translocation associated membrane protein 2)
- USP14 (ubiquitin specific peptidase 14)
- WWOX (WW domain containing oxidoreductase)
- ZNF586 (zinc finger protein 586)
- ZWILCH (zwilch kinetochore protein)
- ZXDC (ZXD family zinc finger C)
